Organism: Homo sapiens
Source: Harmonizome dataset LINCS L1000 CMAP CRISPR Knockout Consensus Signatures
Set type: gene perturbation
Association: gene-gene associations by differential expression of gene A following perturbation of gene B
Measurement: gene expression by L1000 assay

Increased expression (250):
IKZF1, RPS4Y1, NUSAP1, TMEM158, AKT3, GNG11, CXCL5, CXCL12, CEP15, CX3CR1, HMGB2, KCTD12, CGRRF1, AGTR1, KMO, F12, PIP, PCOLCE2, LAMP5, DPYD, PCNA, TFF1, PTGER4, CPQ, FCGBP,
INSM1, ZNF226, DCLK1, NUDT11, TGFBR3, GATM, RGS2, GREM1, DEGS1, STK10, PLOD2, MEN1, PEX2, ARHGAP29, TMEM45A, PTBP2, PKIA, SNAI2, SRPX, ENPEP, DDX11, LPXN, HOXA10, CSTA, LY86,
LGALS1, SRGN, CTSK, SERPINF1, CD36, ANXA5, FHL1, CALB1, SPARC, TMSB15A, PRKACB, MCUB, PPP2R3C, ADRA2A, KCNN2, UGT2B28, THBS2, MCTP1, ARPP19, CHD1L, RRM2, SERPINA3, CHMP2B, DEFA5, SUMO3,
RARRES1, HOXC6, MAGEA3, PCDH9, KRT10, CCNE2, PRKCA, DPYSL2, TCN1, SCN3A, SPON2, ADAMTS5, PTP4A2, ATP8B4, TSPYL5, REG1A, CNIH1, COL6A2, ANXA10, KRT19, MS4A6A, REG1B, CPVL, REG3A, LACTB2,
UGT2B15, GTF2H5, ADH1B, MARCKS, BMP6, HADHA, BCHE, SDC2, MMD, NXT2, CLK4, PRR7, QKI, ARHGAP6, TNC, NDN, RAB11A, SEC24D, MYBL1, CHRDL1, PDE10A, SLC25A46, FGR, NETO2, SLC12A2,
IFI16, TM4SF4, H2AZ1, PBLD, FNBP1, KATNA1, PTTG1, ANXA1, LYPLA1, MARCKSL1, CCR2, CLCA1, PLCB1, CFD, PLK1, ELOC, ARHGEF40, ADGRG6, DUT, IGFBP1, COMMD10, HAL, COG2, SAR1B, RPL26L1,
CXCL6, GAS1, LPAR1, LYZ, AOX1, GPM6A, CD84, SQLE, CCR1, PHYH, RPS5, VCAM1, HMMR, ZNF239, KDM5D, PPP3CA, MAGI2, GPM6B, ZFAND1, FST, CEP170, CDKN2C, RECK, P4HA1, COPS7A,
GATA6, PDGFRL, SEPHS1, RMDN1, CYP2C9, SH3BGRL, TCEAL2, MLF1, SDCBP, MYT1L, CDKN2A, MCAM, PJA2, DBN1, GNA14, TUBB2A, LARS1, EIF3H, TYRP1, UBE2E1, OSBPL8, AZIN1, PCSK1, HAUS2, AP1S2,
TXNDC15, PBK, TASL, CYRIB, TDO2, BNIP3L, FAM162A, PTPRN2, IFT20, MELK, HSD17B11, ABCG2, NAP1L3, PLXNC1, NTS, PTHLH, ABI1, CDKN3, COPS4, CHGB, HCLS1, FEZ2, IL33, DCUN1D4, FAR2,
TEX30, RNF139, OCA2, PPP2R5C, AKAP12, MTTP, ZNF354A, IMPA1, CEP57, JMJD1C, CALHM2, GINS2, APBB1IP, PRL, GOLGA8A, FEZ1, IGF2BP3, IGFBP6, G6PC1, COMMD8, NEK2, EFCAB11, GOLGA8H, CKS2, CYP1B1

Decreased expression (249):
DNAJA3, SLPI, SIRT3, TUBA4A, GSTP1, CD55, IFITM1, CEACAM6, ANXA3, MALL, DOCK9, TNNC1, CH25H, ARID4A, CA2, KRT18, IDO1, ITGA6, MYH10, ZDHHC11, LAMP3, CHI3L1, KAZN, IGLL1, EGR1,
MECOM, STAP2, SFTPD, MET, TMBIM1, CPA3, PRSS8, AUTS2, SCGB2A1, IL1R1, HSPH1, SOCS1, AK1, KLF5, GABRE, LAMB3, EZR, SFTPC, RRBP1, GPI, FOLR1, FZD5, ITPR3, GNA11, CD151,
LGALS3BP, PTP4A3, ID1, SFTPB, CYB5R1, STK38, EPCAM, ST6GALNAC2, NUPR1, FTH1, CYP4B1, TGM2, CDS1, SLC7A1, SFRP4, IGFBP2, ABLIM1, H2BC5, AOC1, ESYT1, CASP10, PER1, JUP, LAMP1, ACTN4,
CAVIN2, REPIN1, LIMCH1, RNF167, KRT17, PGGHG, WARS1, NAV2, LSR, BST2, SLC7A11, ATP6AP1, ACADVL, NXN, EXPH5, TSC22D1, KLK11, STEAP3, ATP9A, AMDHD2, ABCC3, CDH1, TALDO1, KRT16, PKP4,
HUWE1, MYOF, DNAJB2, MMP2, PTCH1, EPHX1, GLUL, ABHD4, ASNS, AMOTL2, EIF5B, WWC3, DLX5, KDM5A, GSN, SIK1, CTSH, BTG2, POU2AF1, RANBP2, EIF5A, PIEZO2, SOWAHC, ABHD2, H2AC6,
UFM1, AREG, RGCC, ABCC1, SC5D, ID3, CTSA, TPSAB1, TRIM16, IGF2R, ETS2, EPS8L2, STC2, IL32, SLIT2, NOS3, RARRES2, FLRT2, WNT5A, TNIP1, SFTPA2, BIRC3, MMP7, ATP6V0E2, TM7SF3,
MVP, SERPING1, RHOD, H2BC12, PVR, SIX1, ELN, PLEKHA5, DOHH, OSBPL3, WFDC2, HCP5, CFTR, FADS3, SLC7A8, GDE1, PRDX6, OXA1L, ORMDL2, CHAC1, IDH1, PLXNA2, BTBD3, SERPINB1, PPFIBP2,
NAP1L4, ERBB3, TTC39A, PIM2, SPINT1, GADD45A, TNK2, TNFRSF14, CS, TACSTD2, PPL, TICAM1, CST7, SLC38A1, PPFIBP1, MID1IP1, NQO1, ECM1, C4BPA, FOXO1, ZNF185, IPO7, JCHAIN, SLC47A1, ACP5,
NGFR, RETREG1, SPRY1, COL5A1, GDF15, COL18A1, XIC, VAMP8, TMPRSS2, TNNC2, DYNLL1, CD22, AKR1C3, RNF43, CEBPB, C1orf116, ZC3H12A, MGRN1, SMPDL3B, AHCYL1, AP2A2, UBN1, PFKFB3, PPIG, CFB,
NFATC3, NCLN, CLN3, CD74, CHKB, GSTM3, PTK7, EGR2, CLDN4, DYNC1H1, EHF, C1orf56, EFNA1, S100A2, UBAP2, SEMA4D, SMPD1, PDHA1, ZDHHC7, ACSL5, LPCAT1, GP1BB, SERPINB9, BCL2L2

Gene list: ITGAL
integrin, alpha L (antigen CD11A (p180), lymphocyte function-associated antigen 1; alpha polypeptide). ITGAL encodes the integrin alpha L chain. Integrins are heterodimeric integral membrane proteins composed of an alpha chain and a beta chain. This I-domain containing alpha integrin combines with the beta 2 chain (ITGB2) to form the integrin lymphocyte function-associated antigen-1 (LFA-1), which is expressed on all leukocytes. LFA-1 plays a central role in leukocyte intercellular adhesion through interactions with its ligands, ICAMs 1-3 (intercellular adhesion molecules 1 through 3), and also functions in lymphocyte costimulatory signaling. Two transcript variants encoding different isoforms have been found for this gene. [provided by RefSeq, Jul 2008] (NCBI Entrez Gene Database, 3683)
Link: https://ncbi.nlm.nih.gov/gene/3683
